# Ferulic Acid-1500 mg/kg in CMC-Rat-Liver-5d

Organism: Rattus norvegicus
Source: Enrichr library DrugMatrix
Set type: genes differentially expressed in rat or human cells and tissues after a compound
Resource: https://ntp.niehs.nih.gov/drugmatrix/

Up-regulated or higher (304):
Smad5, Chchd3, Echs1, S100a4, Calm2, Cpeb4, Furin, Serpina3n, Dusp3, Pgrmc1, Tceal8, Tmem205, Zfp354a, Net1, Cd63, Stk10, Upb1, Hmgb2, RT1-Da, Ahcy, Gstm1, Gsta3, Kmt2b, Psma5, C9, Fzd5,
Fads1, Ssr2, Slc27a2, Ftcd, Lyve1, Cd302, Ugdh, Hmgcr, RGD1561181, Cdh1, Aox1, Tmem14c, Cd74, Eif2s2, Adh7, Klf9, Ephx1, Ppp2r1b, Herpud1, Serpinb9, Ptcd3, Hhex, Atp5mf, Pnp, Atp5pb,
Tat, Chka, Ethe1, Tmed2, Atp5mc1, Hck, Lgals3bp, Uqcrh, LOC690768, Thnsl2, Ostf1, Pgk1, Sub1, Fasn, Tmem97, Psma6, Aifm1, Srsf11, Retreg1, Rbbp7, Pnpla2, Shisa5, Anxa1, Cmpk1, Hadhb,
Bkgd, Sec23b, Sc5d, Acly, Gstp1, Akr7a3, Plac8, Psmb10, Pold4, Rack1, Gk, Maob, Selenof, RGD1565157, Fdft1, Hnrnpk, Cotl1, Psme1, Cxcl9, Ehhadh, Vdac3, Slc22a18, Rcl1, Cebpa, Serp1,
Cfl1, Slc40a1, Bet1, Tubb5, Ywhah, Creg1, Hnrnpm, Akr1c14, Aif1, Acsl1, Gpnmb, Hmox1, Hspb8, Rpl32, Slc25a30, Cth, Vmp1, Rps15, Slc10a1, Srsf5, Rdh16, Gzma, C4bpb, Churc1, Plaat3,
Apoc1, Crem, Acss2, Cd53, Tmed9, C2, Pigr, Ca5a, Reep6, Akr1d1, Fth1, Ldhd, Rnaset2, Pfdn5, Cp, Abcb11, Tfrc, Hprt1, Pon1, Khk, Rps20, Stradb, Hrg, Rad23b, Ndufb8,
Gck, Hibadh, Dram2, Il1rap, C4bpa, Gnmt, Rpsa, Nqo1, Nkg7, Lurap1l, Comt, Rab5if, Ppa1, Cox5a, Haao, Fads2, Clu, Decr1, Enpp2, Apoa1, Nudt4, Slc37a4, Gc, Npm1, Rhoa,
Cidea, Ptgr1, Trap1, Psme2, C1s, Hacl1, Hsd17b12, Pmpca, Nsdhl, Emc3, Rps10, Prdx1, Pdia3, Cstb, Scarb1, Hspe1, Ccl6, Glyatl2, Selenop, Arhgef3, Orm1, Ephx2, Pdk2, Col4a1, Sec11c,
Acsm2, Cd14, Adh1c, Cldn3, Retsat, Fmo5, Rida, Ctsz, Tm4sf4, Macrod1, Atp5po, Lyz2, Bri3, Rpl10, Klkb1, Cyp2a2, Slc6a1, Pdk1, Gbe1, Cyp2c6, Fmo3, Pawr, Itih4, Hoga1, Ube2b,
Hnrnpa1, Mrps23, Cyp2j3, Eci3, Selenow, Npc2, Cept1, Tuba1b, Gstt3, Araf, Slc38a2, P4hb, Acaa1b, Rps7-ps20, Rpl10a, Serpina10, Irf2bpl, Cyp3a23-3a1, Eif2s1, Stap2, Ugp2, Dstn, Rps17, Txn1, Cdc50a,
Ugt2b15, Adh4, Dhtkd1, RT1-DMb, Nherf1, Me1, Hpn, Cyb5a, Cyp7a1, Prdx2, Alb, RGD1309362, Dpyd, Tpm4, Sec11a, Myh9, Gmfg, Dlat, Tyrobp, Psmb7, Enc1, Cyp3a18, Cycs, Lgals3, Flna,
Ndel1, Slc25a10, Pabir1, Rps6, Lrpprc, Sdf2l1, C1qb, Rnf139, Msmo1, RGD1564906, Copa, Gsr, Fem1b, UGT1A6, Sdhd, Pbld1, Atp5mc3, Vim, Lck, Tln1, Gsta2, Slc2a2, Capg, Cpped1, Arhgdib,
Serping1, Acaa2, LOC100910973

Down-regulated or lower (296):
Esd, Cxxc5, Ibsp, SULT1C1, C3, Pck1, Zfp36l1, Asic3, Abcc6, Stmp1, Lage3, Icam1, Marchf6, Cpb2, Mrps5, Enpep, Qprt, Mrpl42, Nedd8, Dab2ip, Apoa2, Litaf, Scp2, Gucy1b2, Srd5a1,
Kynu, Zfand6, Tnfrsf9, Tram1, Tmem50a, Nipsnap3a, Acadm, Nae1, Kmt5c, Atp6v0b, Carhsp1, HSD3B, Alad, Msrb1, Gnb1, Rhog, Sds, Aldh3a2, Adra2b, Acta2, Cela1, Map2k5, Pxmp2, Cideb, Slc46a1,
Adi1, Use1, Tspan31, F10, Lipc, Sf3b3, Mgmt, Mrpl28, Abhd2, Ces1c, Rab29, Osgin1, Crym, Fetub, Ca3, Creld2, Amacr, Timm8a1, Depp1, Hmga2, Tubb4b, Insig2, Tbca, Pmvk, Ctdsp1,
Rpl29, Ctsf, Vps29, Vps51, Psma4, Ttn, Rab17, Acadvl, Amfr, Cyp2c11, Cdc42, Park7, Pecr, Eif5, Cisd3, Cavin3, Pts, Slc19a2, Cyp2c22, Baat, Adora3, Cnppd1, Aldh6a1, Cxcl12, Ctsl,
Tle5, Dcxr, Xpo7, Sparc, Fabp7, Tacr1, Bckdhb, Prph, Rps8, Txndc15, Serpina11, Echdc2, Reln, Rps3a, Pttg1ip, Cdo1, Tcp1, Hal, Csad, Sts, Smagp, Atp6ap2, Mgst1, Prdx4, Plcg1,
Serpind1, Hmgn1, Mrps25, Kank1, Psmc2, Fabp1, Ubl4a, Ttc13, Cpt1a, Fahd1, Ndufs7, Plbd2, Slco2b1, Pah, Mpc1, Hp, Scn4a, Cyp1a2, Mpnd, Apcs, Rarres2, Luc7l2, Adtrp, Lamtor2, Mat1a,
Ppp1r3c, Prkd3, Pitpnb, Tsc22d1, Plg, Vtn, Thap3, Serpini2, Gjb1, Lypla2, Popdc2, Banf1, Cmbl, Cbs, Lcat, Azgp1, Glod5, Rbp1, C13h1orf115, Lrp1, Dgat2, Asgr1, Nudt16l1, Pgap6, Rraga,
Ppp4r3a, Tmem150a, Clec4f, Hsd17b6, Lamp1, Psmd4, Fcgrt, Sparcl1, Mogs, Cbr4, Serpina3m, Prodh2, Cdh17, Cox19, Ltbp4, Nrep, Psmb4, Tmem176a, Polr2i, Ndufb7, Bnip3l, Sod1, Urah, Rpl23, St3gal6,
Mat2b, Ldhal1, Nfe2l2, Sar1b, Ghdc, Pkig, Spp2, Sptlc1, Tmem135, Sumo3, Stat2, Mmp2, Glul, Itih3, Cyp2f4, Papss2, Cyp2e1, Pdia5, Sdf4, Cops4, C5h1orf50, Isca2, Avpr1a, Sdc2, Mtarc1,
Stard10, Sult1e1, Mxd4, Slpi, Nlgn2, Fcna, Sdhb, Jchain, Psmb2, Dpp4, Proc, H1f0, Acsl4, Fam162a, Hspa5, Dpys, Trappc1, Mtarc2, Btf3, LOC120101643, Pemt, Rps19, Slc22a7, Tln2, Eef1b2,
Clp1, Pnrc1, Shfl, Slc17a5, Tspan12, Abhd8, Ldha, Alas2, Fmo1, Nptxr, Cpn1, Stac3, Hspa8, Wfdc2, Sult1a1, Stau1, Hao2, Snrnp25, G0s2, Phb2, Tmed7, Smpd1, Mbl1, Rnase4, Mrps12,
Chmp5, Bola1, Havcr1, Atp5f1a, Pacc1, Masp2, Rpl39, Tmem256, Ssna1, Urod, Cfi, Grhpr, Shmt2, Tst, Inhbe, Cox7a2l, Ccdc47, Sypl1, Ndufb5, Psmd2, Etfb
